# Crohn's disease DOID-8778 human GSE6731 sample 758

Organism: Homo sapiens
Source: Enrichr library Disease Perturbations from GEO
Set type: genes differentially expressed in disease samples or models against controls
Resource: http://www.ncbi.nlm.nih.gov/geo/

Up-regulated or higher (337):
ABHD3 ACSL1 ACSL4 ACTC1 ADM AGRN ALAS1 ANKRD17 ANXA1 AP3D1 AQP9 ARCN1 AREG ARFGAP3 ARHGEF17 ART3 ASS1 ATF3 ATF5 ATM ATP6V1B2 BASP1 BCL2A1 BET1 BHLHE40
BIRC3 BMAL1 BNIP3 BST2 BTN3A2 BTN3A3 C1QBP CALR CAMTA2 CASP1 CASP4 CASP5 CCL18 CCL20 CCL3 CCL4 CCN1 CCND1 CD53 CD55 CD69 CD74 CDC25B CDC6 CEBPB
CEBPD CEMIP CFB CH25H CHI3L1 CIAPIN1 CIITA CLEC16A CLEC2B CLU COL4A1 COMT COQ2 CR2 CREM CSF3R CSTA CTPS1 CTSH CTSS CXCL1 CXCL10 CXCL11 CXCL2 CXCL3
CXCL6 CXCL8 CXCL9 CXCR4 CYP11B1 DCTD DDIT4 DDX3Y DEFA5 DEFA6 DGKZ DKK1 DMBT1 DNAJA1 DNAJC2 EBNA1BP2 EIF1AY EIF3I EPHA2 ETS2 F3 FAP FASN FCER1G FCGR1A
FCGR2A FCGR3A FDFT1 FHL2 FILIP1L FPR1 FSCN1 FUS G0S2 GADD45A GBP1 GBP2 GCG GCH1 GEM GFUS GLIPR1 GLRX GLUL GMDS GNA15 GPNMB GPR183 GPR65 GTF2H2C
GUSBP3 GZMA GZMB H2AC18 HBA1 HBB HCAR3 HCFC1 HCLS1 HCP5 HIF1A HLA-DMA HLA-DMB HLA-DPB1 HLA-DRB4 HLA-F HMGN3 HNRNPM HSP90B1 HSPA1A HYAL1 ICAM1 IDH2 IDO1 IER2
IER3 IFI16 IFI30 IFI44 IFITM1 IFITM3 IGHG4 IGSF6 IL1B IL1RN IL33 IL6 INPP1 INSIG1 IRAK3 IRF1 ISG15 ISG20 JUNB KCNJ15 KCNS3 KDELR3 KIAA0894 KPNA2 KRT10
LAMP3 LCN2 LCP1 LCP2 LEFTY1 LILRB1 LILRB3 LMO2 LOC100510519 LOC1720 LPCAT1 LPGAT1 LPIN1 LRP8 LRPAP1 LY96 LYZ MAFF MAP3K5 MAP3K8 MATCAP2 MCL1 MICB MIF MMP1
MMP12 MMP9 MOCS3 MRC1 MSH3 MTHFD2 MUC1 MYDGF NAMPT NDUFAF1 NLGN4Y NNMT NOS2 NR4A2 NUCB2 NUDC NUDT4 OAT OLFM4 P2RY14 PAF1 PCSK1 PDE4B PDIA3 PDIA4
PDZK1IP1 PF4 PF4V1 PHLDA2 PIM2 PLA2G2A PLA2G7 PLAAT4 PLAU PLEK PLXNC1 PNO1 PNP PODXL POU2AF1 PPID PPP1R15A PPP6R1 PRUNE2 PSMA3 PSMA5 PSMB10 PSMB8 PSMB9 PSMD10
PSMD3 PSME2 PSME4 PTGS2 PTPRC RAB29 RAB9BP1 RCN1 REG1A REG1B REG3A REPS1 RGS1 RGS3 RHOH RNF114 RPS4Y1 S100A11 S100A8 S100A9 S100P SAA1 SCG5 SEC13 SEC24D
SEC61B SEC61G SELE SELL SERPINA1 SERPINA7 SERPINB5 SERPINB8 SERPING1 SFN SLC16A4 SLC2A3 SLC7A5 SNRPF SNURF SOD2 SP110 SPAG7 SPDEF SPIDR SPINK1 SPINK4 SPINK5 SPP1 SRGN
SRPRA STAT1 STAT3 STC1 STK11 SUCO TAP1 TAPBP TBC1D8 TCN1 TCP1 TGM2 TIMP1 TLN1 TLR2 TM9SF4 TMED3 TMEM158 TMEM184B TMSB10 TNFAIP2 TNFAIP6 TNFAIP8 TNFRSF11B TPD52L2
TUBB2A TYMP TYROBP UBD UBE2L6 UGT2B17 USO1 VWF WARS1 ZBTB43 ZFP36 ZNF165

Down-regulated or lower (263):
SRI, RFK, BLTP1, DAAM1, EXO1, AKR1C1, XK, ZBTB20, PCK1, ERP44, SMAD5, GPC4, CD9, ARFIP1, PTPRO, RMND5A, PTPRR, MEP1A, PADI2, RGS13, NCOA3, GTF2H3, CEP152, SI, HAVCR1,
DYRK2, CLEC3B, PHACTR2, AKAP9, FPGT, SLC16A1, LRP4, CXADR, EFNA1, NRAS, UGT8, PRDX6, CCNG1, RCAN2, FXYD3, LOC100288939, CD2AP, TRIM2, SGK1, PANK3, MARCKS, BTBD3, SMPDL3A, PGAP1, ADH6,
FAM169A, NT5E, NR5A2, NCOA2, BBIP1, ZC3H13, BICRAL, WDFY3, ZNF268, VPS4B, ABCB1, ACAA2, PBX3, PDZRN3, GGTLC2, PTGDR, LGALS2, SPHAR, SMARCE1, ADH1A, ZNF148, TMBIM6, FRZB, HSD17B2, GLS,
MACIR, PTN, CAPZA2, PRKCI, MAOA, CDA, ADAMDEC1, NECTIN3, H4C3, GPD1L, YWHAZ, GCLC, CLDN8, SHOC2, PPARG, FABP1, CHP2, XIST, ARHGAP5, JRKL, ZNF273, ADD3, CA2, OSBPL1A, EXPH5,
RSBN1, CUL3, KLF5, KIF5B, MPZL2, PRKACB, RASGRP3, CYP4F12, SLC26A2, AVIL, TDP2, LOC100505643, GAS2, PKN2, PHLPP2, SULT1A4, ANKRD12, ANPEP, NRIP1, TIPRL, CUL5, TRIM9, GAB1, PPM1B, TOPORS,
PRKG2, PAPSS2, STBD1, DDX17, H1-2, SLC1A1, SUCLG2, HPGD, GULP1, PLPP1, CHD1, PRSS23, FKBP1A, ZNF117, KRT20, CLCN3, SP3, DSG2, UGT1A10, DSC2, TST, TLR3, COBL, RPS6KA5, ENTPD5,
ENPP1, STMN2, EEA1, SMG1P5, UGDH, AQP8, COX20, MAN1A1, NPTN, ACOX1, ATP9A, CEP350, SATB2, VPS13A, AGL, SUPT20H, PSD3, GNA13, PIK3R1, APOBEC3B, CDS1, MYLK, BNIP3L, MTSS1, SLC4A7,
ATP1B3, AUTS2, CDC14A, ZNF254, MBNL2, MMUT, SERPINB7, MATN2, COL5A2, KTN1, PJA2, MGST3, SULT1A1, CDC40, PLOD2, DICER1, TSPAN7, P2RY1, SLC4A4, CAT, SYNJ2, GMFB, FOXN3, SLC5A3, ZNF43,
HSD3B2, SATB1, HMGCS2, ANK3, PTBP3, ID2B, NR1D2, BTG3, SNX13, IFI27, CLEC4M, ZNF124, GUCA2A, GNAQ, CA4, HNF4G, EMP1, FGF9, DPP4, ADIRF, KAT6B, SREK1, ADH1C, BBX, TMPO,
LIMS1, IQGAP2, EIF1AX, GPM6B, GPD2, POSTN, GGTLC1, SULT1B1, HAPLN1, NAAA, CEACAM7, DEFB1, ACTR2, PLS1, BMP2K, AKR1B10, CD7, SOSTDC1, ZNF292, SNHG29, PLA2G4A, MAF, GOLIM4, HMOX1, FMO5,
PLCE1, TRAPPC8, TRAK2, ITM2A, MXI1, CA1, CRIP1, THOC2, GUCA2B, ABCA8, CKB, HNMT, NQO1

Study: GSE6731
